Set: CRCGN009_HEPG2_24H:I10
Species: Homo sapiens
Database: Harmonizome dataset Carcinogenome Chemical Perturbation Carcinogenicity Signatures
Description: (3r,4r,5r,13ar,13br)-4,5-dihydroxy-3,4,5-trimethyl-4,5,8,10,12,13,13a,13b-octahydro-2h-[1,6]dioxacycloundecino[2,3,4-gh]pyrrolizine-2,6(3h)-dione 2.65 um perturbation at 24 h in HEPG2 (Carcinogenome)
Set type: small molecule perturbation
Association: gene-small molecule perturbation associations by differential expression of gene following small molecule perturbation
Measurement: gene expression by L1000 assay

Increased expression (28):
- MAP7 (microtubule associated protein 7)
- PPARG (peroxisome proliferator activated receptor gamma)
- HERC6 (HECT and RLD domain containing E3 ubiquitin protein ligase family member 6)
- RPP38 (ribonuclease P/MRP subunit p38)
- NUDT9 (nudix hydrolase 9)
- RPL39L (ribosomal protein L39 like)
- UBQLN2 (ubiquilin 2)
- CYCS (cytochrome c, somatic)
- TIAM1 (TIAM Rac1 associated GEF 1)
- LYN (LYN proto-oncogene, Src family tyrosine kinase)
- P4HTM (prolyl 4-hydroxylase, transmembrane)
- AGL (amylo-alpha-1,6-glucosidase and 4-alpha-glucanotransferase)
- MLLT11 (MLLT11 transcription factor 7 cofactor)
- HLA-DMA (major histocompatibility complex, class II, DM alpha)
- KCNK1 (potassium two pore domain channel subfamily K member 1)
- HLA-DRA (major histocompatibility complex, class II, DR alpha)
- C2CD2 (C2 calcium dependent domain containing 2)
- STIMATE (STIM activating enhancer)
- ZFP36 (ZFP36 zinc finger CCCH-type)
- GATA3 (GATA binding protein 3)
- CEBPD (CCAAT enhancer binding protein delta)
- ZNF589 (zinc finger protein 589)
- PRR15L (proline rich 15 like)
- INPP4B (inositol polyphosphate-4-phosphatase type II B)
- H2BC12 (H2B clustered histone 12)
- SFTPB (surfactant protein B)
- GRB10 (growth factor receptor bound protein 10)
- FZD7 (frizzled class receptor 7)

Decreased expression (30):
- LDHD (lactate dehydrogenase D)
- PCNA (proliferating cell nuclear antigen)
- MAPK13 (mitogen-activated protein kinase 13)
- TRIB3 (tribbles pseudokinase 3)
- CNDP2 (carnosine dipeptidase 2)
- ADI1 (acireductone dioxygenase 1)
- AURKB (aurora kinase B)
- CDC20 (cell division cycle 20)
- FASTKD5 (FASTK mitochondrial RNA regulator 5)
- TUBB6 (tubulin beta 6 class V)
- PRPF4 (pre-mRNA splicing tri-snRNP complex factor PRPF4)
- DERA (deoxyribose-phosphate aldolase)
- ST6GALNAC2 (ST6 N-acetylgalactosaminide alpha-2,6-sialyltransferase 2)
- FGFR4 (fibroblast growth factor receptor 4)
- CD320 (CD320 molecule)
- TARBP1 (tRNA guanosine 2 -O-methyltransferase TARBP1)
- KDM3A (lysine demethylase 3A)
- SLC7A5 (solute carrier family 7 member 5)
- ZW10 (zw10 kinetochore protein)
- UBE3C (ubiquitin protein ligase E3C)
- RPS4Y1 (ribosomal protein S4 Y-linked 1)
- ZMIZ1 (zinc finger MIZ-type containing 1)
- ZNF586 (zinc finger protein 586)
- TIMELESS (timeless circadian regulator)
- IARS2 (isoleucyl-tRNA synthetase 2, mitochondrial)
- CCNB2 (cyclin B2)
- NGRN (neugrin, neurite outgrowth associated)
- FCHO1 (FCH and mu domain containing endocytic adaptor 1)
- CASP7 (caspase 7)
- SUPV3L1 (Suv3 like RNA helicase)
